Organism: Homo sapiens
Source: Enrichr library LINCS L1000 Chem Pert
Set type: genes differentially expressed after treatment with a drug or compound
Resource: https://clue.io/

Up-regulated or higher (22):
- AZGP1 (alpha-2-glycoprotein 1, zinc-binding)
- CDKN1C (cyclin dependent kinase inhibitor 1C)
- DLK1 (delta like non-canonical Notch ligand 1)
- DNAJC12 (DnaJ heat shock protein family (Hsp40) member C12)
- EFEMP1 (EGF-like fibulin extracellular matrix protein 1)
- EFS (embryonal Fyn-associated substrate)
- ETS1 (ETS proto-oncogene 1, transcription factor)
- FABP4 (fatty acid binding protein 4)
- FGL2 (fibrinogen like 2)
- G0S2 (G0/G1 switch 2)
- GSTT1 (glutathione S-transferase theta 1)
- HLA-DQB1 (major histocompatibility complex, class II, DQ beta 1)
- ID1 (inhibitor of DNA binding 1)
- LAMP5 (lysosome associated membrane protein 5)
- NFIB (nuclear factor I B)
- PEG3 (paternally expressed 3)
- SCG5 (secretogranin V)
- SEL1L3 (SEL1L family member 3)
- SFRP1 (secreted frizzled related protein 1)
- TOMM34 (translocase of outer mitochondrial membrane 34)
- TST (thiosulfate sulfurtransferase)
- YME1L1 (YME1 like 1 ATPase)

Down-regulated or lower (46):
- AKR1C1 (aldo-keto reductase family 1 member C1)
- AKR1C2 (aldo-keto reductase family 1 member C2)
- ALDH1A1 (aldehyde dehydrogenase 1 family member A1)
- CAV1 (caveolin 1)
- CCN2 (cellular communication network factor 2)
- CD9 (CD9 molecule)
- CNN3 (calponin 3)
- COL6A3 (collagen type VI alpha 3 chain)
- CPA3 (carboxypeptidase A3)
- CSGALNACT1 (chondroitin sulfate N-acetylgalactosaminyltransferase 1)
- CXCL1 (C-X-C motif chemokine ligand 1)
- DNAJB6 (DnaJ heat shock protein family (Hsp40) member B6)
- EFR3A (EFR3 homolog A)
- EMX2 (empty spiracles homeobox 2)
- F13A1 (coagulation factor XIII A chain)
- FZD6 (frizzled class receptor 6)
- GRIA2 (glutamate ionotropic receptor AMPA type subunit 2)
- IGHM (immunoglobulin heavy constant mu)
- IL13RA2 (interleukin 13 receptor subunit alpha 2)
- ITM2C (integral membrane protein 2C)
- LAMC1 (laminin subunit gamma 1)
- LPAR6 (lysophosphatidic acid receptor 6)
- MAGEA1 (MAGE family member A1)
- MAGEA4 (MAGE family member A4)
- NAP1L1 (nucleosome assembly protein 1 like 1)
- NEDD9 (neural precursor cell expressed, developmentally down-regulated 9)
- PERP (p53 apoptosis effector related to PMP22)
- PLEKHB1 (pleckstrin homology domain containing B1)
- PRUNE2 (prune homolog 2 with BCH domain)
- PTGS1 (prostaglandin-endoperoxide synthase 1)
- REV3L (REV3 like, DNA directed polymerase zeta catalytic subunit)
- RRAS2 (RAS related 2)
- RUBCNL (rubicon like autophagy enhancer)
- SERPINA1 (serpin family A member 1)
- SLC1A1 (solute carrier family 1 member 1)
- SLC39A8 (solute carrier family 39 member 8)
- SOS1 (SOS Ras/Rac guanine nucleotide exchange factor 1)
- SPINT2 (serine peptidase inhibitor, Kunitz type 2)
- STC2 (stanniocalcin 2)
- TBC1D31 (TBC1 domain family member 31)
- TBX2 (T-box transcription factor 2)
- TFPI (tissue factor pathway inhibitor)
- TGIF1 (TGFB induced factor homeobox 1)
- WSB1 (WD repeat and SOCS box containing 1)
- YTHDF1 (YTH N6-methyladenosine RNA binding protein F1)
- ZMYM2 (zinc finger MYM-type containing 2)

Gene list: LJP008 MCF7 24H-ischemin-10
